CPC008 PC3 6H-BRD-K02216544-10.0
Homo sapiens, Enrichr library LINCS L1000 Chem Pert

Set type: genes differentially expressed after treatment with a drug or compound
Resource: https://clue.io/

Up-regulated or higher (17):
ACHE, ATOSB, CNDP2, CTRB2, DNAH6, DYNC1LI2, GNL3L, HLF, HLTF, HSPG2, IFT81, ITGA2B, KRT19P2, LDOC1, PIGF, PNLIPRP2, SHTN1

Down-regulated or lower (13):
ADO, AKT3, ALG12, CHIC2, CPNE6, DOCK9, JMJD6, MARCKS, MTCL1, MYLK, MYO10, PCM1, RHOV
